# Nefazodone

Organism: Homo sapiens
Source: Enrichr library LINCS L1000 Chem Pert Consensus Sigs
Set type: genes differentially expressed after treatment with a drug or compound
Resource: https://maayanlab.cloud/sigcom-lincs/#/Download

Up-regulated or higher (247):
AACS, ABCA3, ACAT2, ACSL1, ACTC1, ADCY1, ADGRG6, AFF1, AGL, AKR1C2, AMDHD2, ANKRD36, ANOS1, AP5M1, APOD, ARHGAP29, ARHGEF10, ARID1A, ATP2A2, ATP2A3, BARD1, BCAM, BEX1, BEX3, BGN,
BHMT2, BMPR1A, C2CD5, C3, CA12, CA3, CAPN1, CASP10, CBS, CBX5, CCL2, CD55, CDH2, CDH6, CEBPA, CFH, CIT, CNPY3, CP, CPVL, CRIP2, CTSH, CUX1, CXCL14, CXCL9,
DAAM1, DENND1B, DICER1, DLC1, DPY19L4, EEF1A2, EFHD1, EGLN3, ELOVL2, ESR1, EXPH5, EXT1, FADS1, FADS2, FARP1, FASN, FBLN2, FCER1G, FGB, FGD6, FGG, FGL1, FLNC, FNBP1, FNBP1L,
FUT1, FUT8, GAL, GHR, GRB14, GSE1, GSTM3, HELLS, HMGCS1, HOXA10, HOXC10, HOXC6, HPN, HSPB8, IFI44L, IFIT1, IGFBP4, IL11RA, IL32, IMPA2, INHBB, IPO13, ISG15, ITGB2, KIF14,
LAMA5, LAMP5, LAP3, LAT2, LBP, LIMCH1, LMNB1, LMO2, LPCAT1, LSM5, LY6E, LYZ, MAOA, MAP7, MCM6, MED13, MEIS1, MFAP5, MGAT2, MGLL, MPDZ, MTCL1, MTF2, MTRR, MTUS1,
MUC1, MUC5B, MX1, MYBPC1, MYOF, NBEA, NCOR2, NFATC4, NFE2, NIT1, NNMT, NOAZFP, NOS3, NOTCH2, NOTCH2NLA, NREP, NRIP1, NUDT15, NUP210, NUSAP1, NXN, OLFML3, OSBPL3, OXTR, PAFAH1B1,
PAM, PCLAF, PCOLCE2, PCP4, PDGFD, PDGFRL, PDLIM3, PDLIM5, PDZK1, PEX11A, PHACTR2, PHTF2, PIEZO2, PLAAT3, PNMA8A, POLE2, POLG2, POLR3B, PPL, PPP2R3A, PRC1, PRKCI, PROM1, PSMB8, PTGS2,
PTP4A3, PTPN13, PTPN3, PURA, PXDN, RAB8A, RAPGEF5, RBM4, RBPJ, RBPMS, RETREG1, RFTN1, RTN2, RUFY2, RUFY3, RUNX1, RUVBL1, RYR1, SALL2, SASH1, SC5D, SCAF4, SERPING1, SIKE1, SIX1,
SKP2, SLC20A1, SLC24A3, SLC29A1, SLC29A2, SLC38A1, SLN, SMYD3, SOCS1, SORL1, SPON2, SPRY1, SPRY4, ST6GALNAC5, STC2, STX1A, SUPT16H, SYNM, TACC2, TCF4, TCF7L1, TENT4A, TFPI, THBS4, THSD7A,
TIMM9, TIMP1, TM2D3, TMEM176A, TMEM176B, TMPRSS3, TNNI1, TNNT1, TOP2A, TRIM8, TSPYL5, TXNDC9, TYMS, TYROBP, UCP2, UGT2B28, WASL, XPO7, ZBTB18, ZFPM2, ZNF106, ZNF217

Down-regulated or lower (246):
PNMA1, SERPINB2, HLA-DRB1, LEFTY1, IARS2, FBXL12, GZMB, S100A10, CKS2, ATP10B, FOSB, DUSP2, ID1, KRT14, ABHD17A, ENTPD6, GPR171, GADD45B, DUSP1, PHLDA1, HEBP1, AKIRIN1, DRC9, RPS4Y1, GAD1,
UBL5, AP2B1, CDC25B, CRYBG1, AP1S2, MYO5A, SLC44A4, MAP1LC3B, PENK, CD59, ZNF266, PTN, REG1A, SCAND1, ITFG1, SERPINA3, IFNG, TKTL1, ALDH1A3, CXCL2, ANXA1, JAG1, HSPA8, ROBO1, TMPRSS2,
DPH2, RHOC, TUBB2A, FAIM, DKK3, CDC42SE1, SERPINB1, DYNLL1, YME1L1, CLCN3, CAV1, ARHGEF12, CIAO3, CFAP20, TBX3, OAZ1, KYNU, CIAO2B, GZMA, TNFAIP3, RGS1, SERPINI1, ARPP19, ZFAND5, GALNT12,
CXCL5, IRF6, DAZAP2, SNAP25, ABCG2, AKR1B1, SLC3A2, SNRPB, TSPAN8, ACP5, CAST, PPOX, TMEM106B, KLF2, DHRS11, STEAP1, CEACAM6, SLC16A1, GZMH, HLA-DQA1, FGGY, WSB2, WNT5B, FAIM2, STXBP6,
FOXO1, ANO3, CCNB2, APOBEC3B, RPL29, RHOB, CXCL8, SLC1A1, GRIA2, PDZK1IP1, CBX7, CTNNB1, CHMP5, CSTA, OGN, COX4I1, ECM1, SPCS1, BSG, HEXB, CCK, GAS1, CXCL3, GPC3, GCLC,
RAB5C, CDH3, FERMT1, GGA1, AKAP7, GPM6B, CST3, ADM, SHC1, PIK3IP1, HEPH, E2F2, IFRD2, OLFM4, CXADR, KDSR, LMO4, RCN1, UBE2J1, ID3, FKBP11, SAT1, MAFF, CD48, SLC5A6,
PIP5K1B, QDPR, CD69, TOX3, TMEM230, AZGP1, ARAP2, JUNB, LTF, DEFB4A, FNTA, RPS5, SELENOP, BMP2, MGST3, KRT6A, AKR1B10, RNH1, KRT5, CYBRD1, TSPO, S100A7, MIF, LGR5, KLRB1,
VWA5A, KRT6B, FAM171A1, SQSTM1, CDKN1A, HLA-A, MAT2B, GSAP, LCN2, PI3, MCUR1, MXI1, CXCL13, KRT20, GJA1, OAT, LGALS3, LITAF, SEC61B, SERPINA1, TMC5, YPEL1, RARRES1, ABCB1, DDIT4,
ITPA, COCH, TDP2, SOX9, NEFH, MCOLN1, OASL, CHRDL1, COL6A2, NDN, KLF4, IRS2, CD52, COG7, CCND2, ADD3, GABRP, S100A2, CHAC1, GPX1, PAN2, RPL3, REG3A, CLEC2D, LXN,
PGAP3, SERPINB6, RNF167, VPS35, MMP12, PTGER4, TMEM158, SNCA, ATF3, PAK1, BTG3, GLIPR1, PDK4, SRC, BTN3A1, BAMBI, EFNB2, KDM3A, EIF5A, HLA-DRA, KRT16
